Organism: Homo sapiens
Source: Harmonizome dataset LINCS L1000 CMAP CRISPR Knockout Consensus Signatures
Set type: gene perturbation
Association: gene-gene associations by differential expression of gene A following perturbation of gene B
Measurement: gene expression by L1000 assay

Increased expression (249):
IFI27, TNFRSF10B, GOLGA8A, ISG15, AKAP8, DKK1, SPRED2, UCP2, CXCL8, GNAS, AREG, DYNLL1, G0S2, MBD1, PLAAT3, MIR22HG, SLC20A1, PROM1, FABP4, SGK1, TXLNA, SAMD4A, AMIGO2, NOTCH2NLA, MX1,
COL11A1, HSPA1A, IFI6, SLC39A14, CADM1, GPR137B, ACSL1, RAPGEF2, PLXNA1, NAV2, SCGB2A2, TENT5A, CXCL5, HSPB8, ADIRF, LY75, ZNF281, CDKN1A, TNS3, APOD, IL1B, EGR3, TSC22D2, NBPF10, MAGEA3,
FGFR1, TIMP3, LAMC1, MGLL, GPX3, SPP1, GEM, KRT14, IL6, MXRA7, IL6R, PLK2, HMBOX1, MFHAS1, MX2, MMP1, DUSP4, HMOX1, ZC3HAV1, BRD4, IFI44L, GOLGA8H, LONP2, MFAP3L, LAMC2,
ANO1, LRRFIP1, ASPN, HTATIP2, EHD3, CCNA2, TAP1, NCK2, GPNMB, ENTPD4, SLC38A1, ZMYND8, NCALD, THBD, PLA1A, MET, PLS3, PHLDA1, S100A10, C14orf132, CDV3, JMJD1C, APOLD1, CEMIP2, CEBPB,
WDR26, FOSB, SLC30A1, CROCCP2, P2RY14, MFAP5, ELF4, ARHGAP29, AMOTL2, DUSP7, RUFY2, NPC1, IRF7, CTSA, TFF3, CXCL2, XPO7, PRKCZ, S100A11, TNIP1, RBL2, DUSP6, KPNB1, CXCL14, GNG11,
FHIP2B, USP47, INHBA, PTK2, FKBP11, COL4A2, NEAT1, TPP1, SH3BP4, TRIB1, PPIF, ANKRD11, NCOR2, CRYAB, AGRN, TJP2, MAMLD1, AIM2, MVP, BCHE, ADGRG6, SQSTM1, MT1X, CDH2, MITF,
TMPRSS4, IFIT1, PRSS23, SEC14L1, IGF1R, HECA, ZBTB20, SFXN3, USP9X, FHL2, MMP3, PKD1P1, TBX3, ARL4A, LIMS1, UBR4, SYCP2, LYST, BCL2A1, ARHGEF40, ACTN4, PRRC2C, LAMB1, FAM50A, CARD10,
SLC25A37, LMO2, MT1E, GRN, PLIN2, RUNX3, BRD2, LPP, SLC7A1, CEP350, RAB29, BMP2, MSX1, PLEKHM1, ASAP1, ESR1, LOXL2, FTH1, PPFIA1, NEDD9, NPIPA1, ACSL5, MYC, PICALM, SPRY2,
ABCC3, WIF1, LARP1, RND3, LCAT, CAPRIN2, BST2, GGNBP2, REV3L, PNN, QPRT, TRIM8, RAB11FIP1, SLC39A6, ACKR1, WNK1, RBM47, MAP1LC3B, RHOF, CXCL1, FILIP1L, KMT5B, MAGEA12, MCAM, PDLIM5,
DDAH1, ACADVL, PDE10A, CYP26B1, CCL4, GCH1, ADGRF5, ASPH, RASA4, EEF1A2, NAA40, TLR4, DDX3X, DAAM1, GARRE1, FRY, PIK3CD, AXL, SMAD3, OXTR, ITIH5, GADD45A, RRAGC, SEMA6A

Decreased expression (250):
SSBP2 LTF CYP1B1 CDCA4 DLK1 MAP7 CSTA NR2F1 SELENOP NPR3 CASP10 H1-2 WDR7 SLPI AK4 DPYD COG7 NEFH PLBD1 GJA1 PITX1 S100A9 MALL CDH3 CD52
CRLF1 CHEK2 SFTPA2 SFTPC H2AC6 GAL EIF5A COXFA4L2 MZB1 CPA3 HK2 MSMB TMEM45A CD177 NTS TNFSF10 NRGN NMU CPE IGLL1 AMD1 TREM2 RGS10 CIAO3 COMMD10
STEAP1 MCUB POLE2 FGFR3 SIVA1 TMEM158 HPGDS CD48 BIRC5 DHRS3 NREP MAL ADM RCBTB2 GLOD4 RPS5 COL1A2 IKBKE FST SPON1 PLPP3 ACP3 CALR CCNA1 PPP1R3C
RTN1 CLEC2B PGD RANBP1 SLC1A3 SRC ITGAE SLC44A4 CAMP YWHAH GDF3 DNTT H1-10 NUDT11 ADORA2B AKR1B10 SCGB1A1 LGALS13 H2AC25 SERPINB3 CRYM RRAGA PIGR KRT15 RNASE6
NKX3-1 NHERF1 LSM2 DUOX2 TMEM38B LPAR6 KIF20A DEPP1 BCL7C GALNT12 TLK2 SERPINE2 MMP12 GRB7 COPS4 BBOX1 DPYSL3 TXNL1 NPM3 ADAM28 VWA1 RHOH CRABP2 H2AC14 NNAT
PRODH ARRB2 SPINK2 SUB1 SUSD4 CHI3L1 AHNAK2 LSM7 FCER1A PSMD10 RNF167 LCN2 KRT13 PCNA NUDT2 FCN1 KLHDC3 CD33 NDUFS7 ITGB6 EFNA5 NDRG1 LST1 CELSR1 CAMK1
NDN PRKACB WNT5B SSBP3 RARRES1 SPINK5 HERPUD1 FPGT CLEC5A CLCA4 APOC1 HMGN4 TRMT2B DYRK4 IGSF1 SLC4A4 CA9 CCKBR EIF3K CA14 LSP1 ANOS1 NQO2 POLB ADI1
ERCC4 POLR2I PDLIM3 CAPZA2 TMPRSS2 RPRD1A TIMM9 SRD5A1 NRIP3 ZBED8 PLEKHF2 EAPP C1QBP STX10 CLEC7A CAPG CRBN SLC15A2 TSPAN1 MYCN KCTD12 HOXB2 ELF3 CDC42EP4 CXADR
P3H2 CELP DDX11 WNT5A SH3GL3 BPI RSL24D1 ZDHHC6 ESRP1 CORO2A F3 GYPC LMO3 LGALS2 NTAQ1 WDR70 PEX2 MDFIC SPTSSA OIP5 SV2A COL4A6 TRIM36 PTPRZ1 SLC5A6
SLC34A2 SDHAF3 TGFB3 GPC4 GALNT7 TPSAB1 SINHCAF MAGEH1 CRIP2 CA11 POLE3 RNF130 SUPV3L1 NUDT3 KCNMB1 DNMT3B DCK DBP RSL1D1 TFCP2L1 KRT6A CNTNAP2 SNRPB MUC4 TMEM259

Gene list: NPHP4
nephronophthisis 4. This gene encodes a protein involved in renal tubular development and function. This protein interacts with nephrocystin, and belongs to a multifunctional complex that is localized to actin- and microtubule-based structures. Mutations in this gene are associated with nephronophthisis type 4, a renal disease, and with Senior-Loken syndrome type 4, a combination of nephronophthisis and retinitis pigmentosa. Alternative splicing results in multiple transcript variants. [provided by RefSeq, Apr 2014] (NCBI Entrez Gene Database, 261734)
Link: https://ncbi.nlm.nih.gov/gene/261734
